Gene list: Dntcf4-Expressing Short-Term Hematopoietic St-Hsc GSE139668 1
Species: Mus musculus
Database: Enrichr library RNAseq Automatic GEO Signatures Mouse
Study: GSE139668
Set type: genes differentially expressed between conditions of a GEO RNA-seq study

Up-regulated or higher (250):
Cldn13 Cfap74 Camp Sh2d1b2 Epha1 Ephx1 Clec1b Pira2-ps1 Aoah Adipoq S100a8 S100a4 Cybb Zkscan4 Gm12185 Steap4 Gm14388 GM14548 Dusp1 Cav2 Lilra6 Slc14a1 Fer1l6 Clec4a2 Gp5
Sox6 Gm9936 Cpne8 Scin Fam174b Cdkn1c Clec4d Fmo5 Ctrc Fas Sirpb1c Tlr8 Dynlt1b Rpl23a-ps3 Igsf3 Cd9 Ca2 Tmem181b-ps Ano7 Kcp Defb42 Tmem100 Ror1 Ifit1bl1 Tspan17
GM17305 H1f2 Clec4a3 Clec4b1 Pf4 Gm21985 Mcemp1 C3 Crisp3 Cstdc4 Isg15 Col3a1 Fpr2 Mcam Rarres2 Fam43a Sirpd Tstd3 Ifi203-ps Rhd Padi1 Lpl Tspan8 Dpep2 Ccl6
Oas2 BC051142 Ms4a4c Rps27a-ps2 mt-Atp8 Rec114 Orm1 Samd9l Pgf Mid2 Folr1 Cdkn2c Nqo1 S100a6 Atp8b5 Gm15931 Kcne3 Gpr141 Rab27b Kcng2 AI607873 Rsad2 Adam3 Pkd1l3 Sis
Rhag Oas3 Gm4152 Slfn10 Ifi30 Iigp1 Pdzk1ip1 Chrdl1 Gda Rap1gap2 B4galt6 Fcgr1 Gm4149 Asb17 Tenm4 Klf4 Dcn Rd3l Lgals1 Glul Zfp939 Cyth3 Rgs1 Radx Snca
Chl1 Ifit3b Cebpb Ica1l Kif5c Clec7a Ttc39b Ceacam2 Gstt1 Dpep1 Tmprss11a 9930022D16Rik mt-Nd3 Sh2d4a Patl2 Fcgr3 Lyz2 Hbb-bs Clec4a1 Enkur Zcchc14 Tlcd4 Gdpd2 Plk2 Sirpb1a
Klhdc7a Esp6 Mrgprb2 Ddc C1rl Cdc14b Nek5 Fsd2 Ms4a4a Lpar4 Ifi204 Lepr Dusp9 Crisp2 Hbb-bt Lum S100a9 Sh2d1b1 Pdzph1 Ly6a2 Pde9a Serping1 Cd209a Capn3 Pilra
Kng2 RP24-560O24.2 Samd14 Pira13 Atp1b2 Gp1bb Acmsd Slc38a5 Ifitm6 Spp1 Tspyl5 Ifit3 Gm11703 Ddx60 Hacd4 Lst1 Vmn2r26 Pira2 C1qtnf7 9330132A10Rik Serpini1 Pcdhga10 Btbd16 Gm28437 Ddx25
Csgalnact1 Ccdc39 Lancl3 St6galnac5 Cxcl12 Apoc2 Dapk1 Ifi27l2a Spata31f1b Rps26-ps1 GM10478 Cmpk2 Fbxw10 Pirb Gng11 Clic5 Hoxa4 Mturn Prune2 Plxdc2 Adgre4 Glipr1l1 Plscr4 Adgre1 Jun
Lrrc36 Gm4045 S100a10 Msr1 Synpo2 Mgst2 Pilrb2 Iigp1c Cela1 Ebi3 Epdr1 Ces1f Spic Il18bp Anxa2r1 Pira1 Armc3 Lilrb4a Pbx3 Jakmip3 Zfp941 Gm31520 Spats1 Lefty1 Ankrd35

Down-regulated or lower (250):
2300002M23Rik, Adam2, Adgrg5, Ankrd29, Ankrd55, Anxa3, Apcdd1, Atl1, Bcat1, Bcl2, Bcl2l14, Bhlha15, Bmp1, Btla, C1qtnf1, Cacna1h, Cacna1s, Cd28, Cd3d, Cd6, Cd74, Cd79a, Chdh, Chil5, Chst1,
Chsy1, Col4a1, Csf1, Derl3, Dmkn, Dnah8, Dusp14, Eaf2, Egln3, Emid1, Endou, Epcam, Faah, Fcgr2b, Fcrla, Flnb, Fut1, Gabra4, Gbp9, Gjb5, Gm10406, Gm11830, Gm12435, Gm28693, Gm3488,
Gm3512, Gm3629, Gm43218, Gm7582, Gm8113, Gm8355, Gm8498, Gpm6a, Gpr155, Gramd2b, Grhl3, Hdac9, Hemgn, Hepacam2, Hsph1, Igfbp4, Igha, Ighg1, Ighg2b, Ighg2c, Ighj1, Ighj2, Ighj3, Ighj4, Ighm,
Ighv1-11, Ighv1-12, Ighv1-15, Ighv1-18, Ighv1-20, Ighv1-22, Ighv1-26, Ighv1-34, Ighv1-42, Ighv1-43, Ighv1-47, Ighv1-54, Ighv1-55, Ighv1-58, Ighv1-59, Ighv1-62-3, Ighv1-64, Ighv1-67, Ighv1-72, Ighv1-75, Ighv1-76, Ighv1-81, Ighv1-82, Ighv1-9, Ighv10-1,
Ighv11-1, Ighv11-2, Ighv14-1, Ighv14-2, Ighv15-2, Ighv2-2, Ighv2-9, Ighv2-9-1, Ighv3-1, Ighv3-6, Ighv5-16, Ighv5-2, Ighv5-6, Ighv5-9-1, Ighv6-3, Ighv6-6, Ighv7-1, Ighv7-3, Ighv7-4, Ighv8-12, Ighv8-8, Ighv9-2, Ighv9-4, Igkc, Igkj1,
Igkj2, Igkj4, Igkj5, Igkv1-110, Igkv1-117, Igkv1-135, Igkv1-88, Igkv10-96, Igkv11-125, Igkv12-44, Igkv12-46, Igkv12-89, Igkv13-84, Igkv14-111, Igkv14-126, Igkv15-103, Igkv17-127, Igkv2-137, Igkv3-10, Igkv3-12, Igkv3-2, Igkv3-4, Igkv3-5, Igkv4-50, Igkv4-53,
Igkv4-59, Igkv4-61, Igkv4-68, Igkv4-70, Igkv4-72, Igkv4-77, Igkv4-78, Igkv5-39, Igkv5-43, Igkv6-23, Igkv6-32, Igkv8-19, Igkv8-27, Igkv8-30, Igkv8-34, Igkv9-120, Igkv9-124, Iglc1, Iglc2, Iglc4, Iglj3, Iglj3p, Iglv1, Iglv2, Ikzf3,
Il10, Il17rb, Il18r1, Il5ra, Irf4, Itgb6, Jchain, Kcnmb4, Kdelr3, Kif26b, Krt222, Lamc1, Lrrc75b, Ly6c2, Ly6k, Marcks, Mcpt8, Mdga1, Msrb3, Myl4, Myo5c, Mzb1, Nherf2, Oosp1, Oosp2,
Pcdhb16, Pdcd1, Pgam2, Pitx2, Plppr3, Pls1, Pou2af1, Ppp3cc, Prdm1, Prlr, Prrg1, Prss34, Pstpip1, Rab11fip4, Rab30, Rab3b, Rapgef3, Reln, RP24-77E13.4, Scube3, Serpinb10, Serpinf1, Slamf7, Slamf9, Slc22a3,
Slc2a8, Slc7a3, Slco4a1, Slpi, Spon2, Sspo, St3gal2, St6gal1, Stac2, Stox1, Susd3, Sytl4, Tacc2, Tent5c, Tes, Tg, Thbd, Thumpd3, Tjp1, Tmem119, Tnfrsf17, Tuba3b, Txndc5, Xbp1, Zbtb16
